# MGS1134 Murine E17 HDAC2 KO v WT GSE6770

Organism: Mus musculus
Source: Enrichr library SysMyo Muscle Gene Sets
Set type: genes differentially expressed in disease samples or models against controls
Resource: http://sys-myo.rhcloud.com/

Down-regulated or lower (52):
- Acta1 (actin alpha 1, skeletal muscle)
- Actn3 (actinin alpha 3)
- AI506816 (expressed sequence AI506816)
- Ampd1 (adenosine monophosphate deaminase 1)
- Arhgap36 (Rho GTPase activating protein 36)
- Atp1b4 (ATPase Na+/K+ transporting, beta 4 polypeptide)
- Atp2a1 (ATPase, Ca++ transporting, cardiac muscle, fast twitch 1)
- Bin1 (bridging integrator 1)
- C1qa (complement component 1, q subcomponent, alpha polypeptide)
- Ca3 (carbonic anhydrase 3)
- Cacng1 (calcium channel, voltage-dependent, gamma subunit 1)
- Cavin4 (caveolae associated 4)
- Chrna1 (cholinergic receptor nicotinic alpha 1 subunit)
- Chrnb1 (cholinergic receptor nicotinic beta 1 subunit)
- Col11a1 (collagen, type XI, alpha 1)
- Col1a1 (collagen, type I, alpha 1)
- Col1a2 (collagen, type I, alpha 2)
- Col2a1 (collagen, type II, alpha 1)
- Ddo (D-aspartate oxidase)
- Fap (fibroblast activation protein)
- Gatm (glycine amidinotransferase (L-arginine:glycine amidinotransferase))
- H2az1 (H2A.Z variant histone 1)
- Hdac2 (histone deacetylase 2)
- Hjv (hemojuvelin BMP co-receptor)
- Hspb7 (heat shock protein family B (small) member 7)
- Dap (death-associated protein)
- Meg3 (maternally expressed 3)
- Mirg (miRNA containing gene)
- Mmp9 (matrix metallopeptidase 9)
- Mybpc1 (myosin binding protein C, slow-type)
- Myh3 (myosin, heavy polypeptide 3, skeletal muscle, embryonic)
- Myh8 (myosin, heavy polypeptide 8, skeletal muscle, perinatal)
- Mylpf (myosin light chain, phosphorylatable, fast skeletal muscle)
- Myog (myogenin)
- Myot (myotilin)
- Myoz1 (myozenin 1)
- Ndufa12 (NADH:ubiquinone oxidoreductase subunit A12)
- Neb (nebulin)
- Ppp2r5b (protein phosphatase 2, regulatory subunit B', beta)
- Spp1 (secreted phosphoprotein 1)
- Slc1a1 (solute carrier family 1 (neuronal/epithelial high affinity glutamate transporter, system Xag), member 1)
- Slc2a4 (solute carrier family 2 (facilitated glucose transporter), member 4)
- Tceal7 (transcription elongation factor A (SII)-like 7)
- Tgfb1 (transforming growth factor, beta 1)
- Tmod4 (tropomodulin 4)
- Tnfrsf12a (tumor necrosis factor receptor superfamily, member 12a)
- Tnnc2 (troponin C2, fast)
- Tnni2 (troponin I, skeletal, fast 2)
- Tnnt1 (troponin T1, skeletal, slow)
- Tnnt3 (troponin T3, skeletal, fast)
- Tomm40 (translocase of outer mitochondrial membrane 40)
- Trim54 (tripartite motif-containing 54)

Study: GSE6770
